Gene list: LJP006 MDAMB231 3H-PD-0325901-0.37
Species: Homo sapiens
Database: Enrichr library LINCS L1000 Chem Pert
Set type: genes differentially expressed after treatment with a drug or compound
Resource: https://clue.io/

Up-regulated or higher (15):
BAMBI, CDKN1B, DHRS3, ENPP2, FZD7, GADD45B, NGRN, PAK1, PBX3, SERPINA1, SLC7A11, SPOCK1, STOM, YBX3, ZBTB18

Down-regulated or lower (58):
ADRB2, AREG, CCN1, CCND1, CHST15, COL11A1, COL3A1, CXCL14, DDX3Y, DUSP4, DUSP6, EGR2, EGR3, EMP1, ENC1, EPCAM, ETV1, EZR, FBXO21, FOLR1, FOSL1, G0S2, GAL, GNG11, GZMA,
GZMK, HBEGF, HMGA2, HMGCS2, IER3, ITGA6, ITPR3, KLF6, LUM, MAFF, MARCKS, MCL1, MME, MYC, PEX11A, PHLDA1, PHLDA2, PLAT, PLAU, PMAIP1, PTGDS, S100A2, SLC25A24, SPON1, STX1A,
THBS1, TIMP3, TM4SF1, TPD52, TRIB2, UGT2B28, WEE1, YWHAZ
